CPC009 MCF7 24H-BRD-U32049204-10.0
Homo sapiens, Enrichr library LINCS L1000 Chem Pert

Set type: genes differentially expressed after treatment with a drug or compound
Resource: https://clue.io/

Up-regulated or higher (81):
- AAGAB (alpha and gamma adaptin binding protein)
- ACTL7A (actin like 7A)
- ADAMTS8 (ADAM metallopeptidase with thrombospondin type 1 motif 8)
- AKIRIN2-AS1
- ALDH1A3 (aldehyde dehydrogenase 1 family member A3)
- APEH (acylaminoacyl-peptide hydrolase)
- ARF6 (ARF GTPase 6)
- ARHGAP19 (Rho GTPase activating protein 19)
- ARHGEF10 (Rho guanine nucleotide exchange factor 10)
- ARID4B (AT-rich interaction domain 4B)
- ATP6V1E1 (ATPase H+ transporting V1 subunit E1)
- ATXN2L (ataxin 2 like)
- BEST2 (bestrophin 2)
- BNIP3 (BCL2 interacting protein 3)
- CEP104 (centrosomal protein 104)
- CLN8 (CLN8 transmembrane ER and ERGIC protein)
- COL4A4 (collagen type IV alpha 4 chain)
- CYP1A2 (cytochrome P450 family 1 subfamily A member 2)
- DTNA (dystrobrevin alpha)
- DUSP26 (dual specificity phosphatase 26)
- EIF4E (eukaryotic translation initiation factor 4E)
- HAVCR1 (hepatitis A virus cellular receptor 1)
- IBTK (inhibitor of Bruton tyrosine kinase)
- IDS (iduronate 2-sulfatase)
- IFT122 (intraflagellar transport 122)
- IMPG1 (interphotoreceptor matrix proteoglycan 1)
- INHBE (inhibin subunit beta E)
- IQCH (IQ motif containing H)
- ISG20L2 (interferon stimulated exonuclease gene 20 like 2)
- ITGA5 (integrin subunit alpha 5)
- ITSN1 (intersectin 1)
- KCNJ12 (potassium inwardly rectifying channel subfamily J member 12)
- KDM4A (lysine demethylase 4A)
- KDR (kinase insert domain receptor)
- KIRREL1 (kirre like nephrin family adhesion molecule 1)
- KNL1 (kinetochore scaffold 1)
- LOX (lysyl oxidase)
- MBNL1 (muscleblind like splicing regulator 1)
- MDN1 (midasin AAA ATPase 1)
- MEIS3P1 (Meis homeobox 3 pseudogene 1)
- MLNR (motilin receptor)
- MPP3 (MAGUK p55 scaffold protein 3)
- NEMP1 (nuclear envelope integral membrane protein 1)
- NOP14-AS1 (NOP14 antisense RNA 1)
- NPEPL1 (aminopeptidase like 1)
- NPRL3 (NPR3 like, GATOR1 complex subunit)
- NR0B1 (nuclear receptor subfamily 0 group B member 1)
- NR0B2 (nuclear receptor subfamily 0 group B member 2)
- NR4A1 (nuclear receptor subfamily 4 group A member 1)
- NRG1 (neuregulin 1)
- NRXN2 (neurexin 2)
- OLFML2B (olfactomedin like 2B)
- OTOF (otoferlin)
- PIP4K2C (phosphatidylinositol-5-phosphate 4-kinase type 2 gamma)
- PLCE1 (phospholipase C epsilon 1)
- PNLIPRP2 (pancreatic lipase related protein 2 (gene/pseudogene))
- PPP6R1 (protein phosphatase 6 regulatory subunit 1)
- PRPF18 (pre-mRNA processing factor 18)
- PRR5 (proline rich 5)
- PRX (periaxin)
- PTMA (prothymosin alpha)
- RBMS1 (RNA binding motif single stranded interacting protein 1)
- REEP4 (receptor accessory protein 4)
- RENBP (renin binding protein)
- SERPINA6 (serpin family A member 6)
- SIGLEC8 (sialic acid binding Ig like lectin 8)
- SIKE1 (suppressor of IKBKE 1)
- SLC11A2 (solute carrier family 11 member 2)
- SNHG20 (small nucleolar RNA host gene 20)
- SOS2 (SOS Ras/Rho guanine nucleotide exchange factor 2)
- SPICE1 (spindle and centriole associated protein 1)
- SRC (SRC proto-oncogene, non-receptor tyrosine kinase)
- TDRD3 (tudor domain containing 3)
- UBR7 (ubiquitin protein ligase E3 component n-recognin 7)
- UGT8 (UDP glycosyltransferase 8)
- ULK2 (unc-51 like autophagy activating kinase 2)
- ZFAND5 (zinc finger AN1-type containing 5)
- ZWILCH (zwilch kinetochore protein)
- ZWINT (ZW10 interacting kinetochore protein)
- ZXDB (zinc finger X-linked duplicated B)
- ZXDC (ZXD family zinc finger C)

Down-regulated or lower (179):
AASDHPPT, ABCD1, ABCG1, ACAT2, ACRV1, ACTC1, ACYP2, ADAMTS9, ADAMTSL3, ADCY9, ADM, ADRB2, ADSS2, AGL, AGPAT5, ALDH7A1, AMELX, AMZ2, ANG, ANKRD40, ANXA11, ARFGEF1, ARHGAP35, ARHGEF18, ARIH2,
ARRB2, ASGR2, ASIC2, ASPM, ATF5, ATN1, B4GALT1, BACE2, BAHD1, BCLAF1, BHLHE40, BHMT2, BLVRA, BMAL1, BMP3, BRD4, BTF3, CADM4, CALR, CAMK2B, CAPZB, CASP2, CASP3, CCT3, CCT8,
CD207, CD55, CD6, CD7, CDC34, CDK1, CEACAM1, CEP57, CEP83, CHD3, CHRNG, CIRBP, CLDN18, CLUL1, CMAHP, COASY, CREBBP, CREBZF, CSGALNACT2, CSTF1, CTNNA1, CTNND1, CXCR3, CYB561, CYP4A11,
CYREN, DDAH2, DDX19A, DDX27, DEDD, DGCR6L, DGKZ, DHX34, DKK3, DLEC1, DMP1, DNAJC2, DNAJC24, DNAJC4, DOCK6, DPM3, DRD1, DUX1, DYNLL1, E2F2, EBF2, EBP, EEF1D, EGR1, ELK1,
EN1, EPB41L1, ERAP1, ETS2, EXOC6B, F2RL2, FAM163A, FAM215A, FASTKD2, FBRS, FBXL15, FGFR2, FKBP15, FLNA, FLT1, FMO2, FNDC3A, FOS, FRZB, FST, FUS, GAL3ST1, GRN, GTF3C2, GYS1,
H4C4, HADHA, HADHB, HCG4, HEMK1, HGFAC, HLA-DPA1, HLTF, HMGCR, IMPDH1, INPP1, KAT6A, KHDC4, LINC00588, LINC01558, LSR, MEF2C, METRN, MIF, MNAT1, MRPS16, MTCL1, NALF2, NOSIP, NUP93,
OPLAH, OXA1L, PAK6, PGRMC1, PIN1, PLA2G4A, PRB1, PSME2, PYGL, RAB31, RALA, RBM15B, RETREG2, RHOV, RXYLT1, SEC22B, SKIC2, SKIC8, SMARCA4, TMCO1, TMEM97, TPD52L2, TRAPPC11, TRIM13, TSPAN6,
UFM1, WASHC4, WIPI1, ZNF586
